Organism: Homo sapiens
Source: Enrichr library LINCS L1000 Chem Pert
Set type: genes differentially expressed after treatment with a drug or compound
Resource: https://clue.io/

Up-regulated or higher (122):
- AASS (aminoadipate-semialdehyde synthase)
- ABCC5 (ATP binding cassette subfamily C member 5)
- ADAT1 (adenosine deaminase tRNA specific 1)
- AKR1A1 (aldo-keto reductase family 1 member A1)
- AOX1 (aldehyde oxidase 1)
- APMAP (adipocyte plasma membrane associated protein)
- APOOL (apolipoprotein O like)
- ARHGAP22 (Rho GTPase activating protein 22)
- ARHGEF3 (Rho guanine nucleotide exchange factor 3)
- ARID4B (AT-rich interaction domain 4B)
- ASB4 (ankyrin repeat and SOCS box containing 4)
- ASPN (asporin)
- ATN1 (atrophin 1)
- BCL7C (BAF chromatin remodeling complex subunit BCL7C)
- BICD2 (BICD cargo adaptor 2)
- C6orf15 (chromosome 6 open reading frame 15)
- CAD (carbamoyl-phosphate synthetase 2, aspartate transcarbamylase, and dihydroorotase)
- CAST (calpastatin)
- CCND2 (cyclin D2)
- CDC14A (cell division cycle 14A)
- CDC42EP4 (CDC42 effector protein 4)
- CHP2 (calcineurin like EF-hand protein 2)
- CLBA1 (clathrin binding box of aftiphilin containing 1)
- COCH (cochlin)
- COL4A3 (collagen type IV alpha 3 chain)
- COMMD8 (COMM domain containing 8)
- COPS7B (COP9 signalosome subunit 7B)
- COPS8 (COP9 signalosome subunit 8)
- CYP2R1 (cytochrome P450 family 2 subfamily R member 1)
- DICER1 (dicer 1, ribonuclease III)
- DNMT1 (DNA methyltransferase 1)
- DPF2 (double PHD fingers 2)
- DPT (dermatopontin)
- EFEMP2 (EGF-like fibulin extracellular matrix protein 2)
- EIF2B3 (eukaryotic translation initiation factor 2B subunit gamma)
- EPHX2 (epoxide hydrolase 2)
- ERAP1 (endoplasmic reticulum aminopeptidase 1)
- EZR (ezrin)
- FSHB (follicle stimulating hormone subunit beta)
- GABBR2 (gamma-aminobutyric acid type B receptor subunit 2)
- GFUS (GDP-L-fucose synthase)
- GGTLC1 (gamma-glutamyltransferase light chain 1)
- GNL3L (G protein nucleolar 3 like)
- GNRHR (gonadotropin releasing hormone receptor)
- GPR137 (G protein-coupled receptor 137)
- GTPBP8 (GTP binding protein 8)
- HACL2 (2-hydroxyacyl-CoA lyase 2)
- HLA-DRA (major histocompatibility complex, class II, DR alpha)
- HMGA2 (high mobility group AT-hook 2)
- HNRNPH2 (heterogeneous nuclear ribonucleoprotein H2)
- HOMER2 (homer scaffold protein 2)
- IER3 (immediate early response 3)
- IMPG1 (interphotoreceptor matrix proteoglycan 1)
- INO80B (INO80 complex subunit B)
- JPT2 (Jupiter microtubule associated homolog 2)
- KAT7 (lysine acetyltransferase 7)
- KAZN (kazrin, periplakin interacting protein)
- KCND3 (potassium voltage-gated channel subfamily D member 3)
- KCNJ12 (potassium inwardly rectifying channel subfamily J member 12)
- KCNK5 (potassium two pore domain channel subfamily K member 5)
- KDM4A (lysine demethylase 4A)
- KLHL9 (kelch like family member 9)
- LAP3 (leucine aminopeptidase 3)
- LMX1B (LIM homeobox transcription factor 1 beta)
- MACF1 (microtubule actin crosslinking factor 1)
- MAMLD1 (mastermind like domain containing 1)
- MBNL1 (muscleblind like splicing regulator 1)
- MDN1 (midasin AAA ATPase 1)
- MEAK7 (MTOR associated protein MEAK7)
- MMP2 (matrix metallopeptidase 2)
- MOG (myelin oligodendrocyte glycoprotein)
- MTERF4 (mitochondrial transcription termination factor 4)
- MTF2 (metal response element binding transcription factor 2)
- MVB12B (multivesicular body subunit 12B)
- MYCBP (MYC binding protein)
- MYO1F (myosin IF)
- NR3C1 (nuclear receptor subfamily 3 group C member 1)
- NR4A1 (nuclear receptor subfamily 4 group A member 1)
- NUDT9 (nudix hydrolase 9)
- OCEL1 (occludin/ELL domain containing 1)
- OSBPL7 (oxysterol binding protein like 7)
- P2RY13 (purinergic receptor P2Y13)
- P2RY2 (purinergic receptor P2Y2)
- PATJ (PATJ crumbs cell polarity complex component)
- PEA15 (proliferation and apoptosis adaptor protein 15)
- PGGHG (protein-glucosylgalactosylhydroxylysine glucosidase)
- PKP3 (plakophilin 3)
- PMS2P5 (PMS1 homolog 2, mismatch repair system component pseudogene 5)
- PON1 (paraoxonase 1)
- POU3F2 (POU class 3 homeobox 2)
- PPBP (pro-platelet basic protein)
- PPP2R5D (protein phosphatase 2 regulatory subunit B'delta)
- PPP6R1 (protein phosphatase 6 regulatory subunit 1)
- PRKCH (protein kinase C eta)
- PRKX (protein kinase cAMP-dependent X-linked catalytic subunit)
- PRPF18 (pre-mRNA processing factor 18)
- PTMA (prothymosin alpha)
- PTPN21 (protein tyrosine phosphatase non-receptor type 21)
- PUS7L (pseudouridine synthase 7 like)
- RAD50 (RAD50 double strand break repair protein)
- RBM42 (RNA binding motif protein 42)
- RNF167 (ring finger protein 167)
- SFRP1 (secreted frizzled related protein 1)
- SIGLEC8 (sialic acid binding Ig like lectin 8)
- SPICE1 (spindle and centriole associated protein 1)
- STK38 (serine/threonine kinase 38)
- TAPBPL (TAP binding protein like)
- TBC1D1 (TBC1 domain family member 1)
- TGM1 (transglutaminase 1)
- TM4SF1 (transmembrane 4 L six family member 1)
- TNFRSF11B (TNF receptor superfamily member 11b)
- TOMM34 (translocase of outer mitochondrial membrane 34)
- UGDH (UDP-glucose 6-dehydrogenase)
- ZBTB3 (zinc finger and BTB domain containing 3)
- ZNF783 (zinc finger protein 783)
- ZNF79 (zinc finger protein 79)
- ZNHIT2 (zinc finger HIT-type containing 2)
- ZNHIT3 (zinc finger HIT-type containing 3)
- ZNHIT6 (zinc finger HIT-type containing 6)
- ZPBP (zona pellucida binding protein)
- ZRSR2 (zinc finger CCCH-type, RNA binding motif and serine/arginine rich 2)
- ZSCAN12 (zinc finger and SCAN domain containing 12)

Down-regulated or lower (55):
CTNNA1, HOXD10, EID1, ZNF821, CSPG4, ATP4B, GNA15, UBE2J1, CACNA1A, FAM163A, ZNF83, PWP1, CTSD, IL27RA, CFAP68, CASP10, RETREG2, CD59, NOP14-AS1, ABCF3, ARHGAP33, RAE1, BTG3, DHRS2, YJU2,
CUL4B, CELSR3, EVA1B, ARHGAP35, CA5BP1, TBP, ADRB2, ZNF862, RASGRP2, PYGL, EXTL1, NALF2, DNAH3, DAXX, CAPRIN2, H4C4, DHRS9, HLF, ALDH6A1, ADD3, BLZF1, AFF1, LAMA1, ICAM1, SPP1,
CEP83, ESRRA, FGFR2, CFAP298, HBB

Gene set: CPC003 VCAP 24H-remacemide hydrochloride-10.0
